Organism: Homo sapiens
Source: CM4AI KOLF21J CRISPRi Gene Perturbation Atlas, Harmonizome

Up-regulated genes (208):
ABRACL, ACER1, ACP4, ADAM18, ADGB, ADTRP, AGAP2, AGER, ALG10B, ALX4, AMPD3, ANKRD34A, ANKRD34B, ANO4, ANPEP, APOBEC3F, APOC2, ARID2, ATP11A, AVPR1A, BCL2L15, BDKRB2, BEND2, BLCAP, BRDT,
BTG4, C17orf113, C20orf204, C8orf48, CA5A, CCDC190, CCDC87, CD274, CD53, CD80, CD8A, CDC5L, CDH15, CELA2B, CFAP97D1, CHAT, CHCT1, CIMAP2, CLCA1, CLRN2, CMIP, CNGB1, COLGALT1, CST7, CYP2E1,
CYP3A43, CYSRT1, DAB2IP, DAPL1, DCUN1D1, DERPC, DMTN, DNAAF8, DNAJC12, DPF2, DUSP8, EGFLAM, EMP1, EPHB3, FADS6, FAM131C, FAM153A, FANCA, FCER1G, FOXR1, FRK, GABRB1, GBX2, GC, GFRA3,
GFRAL, GLRA3, GLRX5, GP2, GPD2, GPR61, GRID2, GRIN3B, GUCY2D, H2BC26, HAL, HBG2, HCK, HDC, HERC6, HORMAD1, HP, HTR4, IFI27L2, IFNE, IFT88, INSM1, IRGM, ITGAL, IZUMO3,
KCNE1, KLK12, L3MBTL1, LDAH, LGR5, LILRB3, LIN7A, LMO1, LOXL4, LRTM3, LTF, LY6G5C, MAGEB17, MAJIN, MMAA, MRPL13, MS4A2, MSR1, MTMR9, MYO1A, MYOM3, NACA2, NECAP1, NEFM, NOVA1,
NPFFR1, NPIPA8, NR4A3, NXPE1, OR52N4, OVGP1, PCDHGB1, PCP4L1, PEAK3, PLEKHS1, POU1F1, PPP1R3G, PRR18, PRR4, PRRC1, PRSS35, PRSS55, PSCA, PSMG1, PTCRA, PUM1, RAD51AP2, RAPSN, RERE, RGR,
RIT1, RNF103, SBSN, SCARF1, SCN10A, SERINC1, SHPK, SIAH3, SLC25A41, SLC35E2B, SLC35G6, SLMAP, SMIM17, SMIM47, SMIM5, SOSTDC1, SOX14, SPAG8, SPMIP2, SPMIP9, STRIT1, STX12, SYTL4, TAS2R19, TEKT5,
TESPA1, TEX12, TEX53, THSD1, TLR9, TM4SF19, TMEM179B, TMEM273, TMPRSS11F, TRAK1, TRIM77, TSEN2, TSPAN32, TSPAN8, TUBA4B, TYR, UBE2B, UCN3, USH1G, VPS26B, VSIR, VWC2L, WDR44, WFDC10B, WWOX,
XKR3, YIPF7, ZC3H11D, ZNF154, ZNF620, ZNF649, ZNF775, ZNF98

Silenced gene: TSPAN2
